# MGS494 Human male protein intake 0pt75g per kg vast lat age63to79y v age21to43y GSE9419

Organism: Homo sapiens
Source: Enrichr library SysMyo Muscle Gene Sets
Set type: genes differentially expressed in disease samples or models against controls
Resource: http://sys-myo.rhcloud.com/

Down-regulated or lower (155):
SLAIN2, LACTB, HEXIM2, COLEC12, TXNRD1, CANX, ABCD3, PRORY, NCBP2AS2, VMP1, MRPL48, ZKSCAN8, DNPH1, NFS1, HYLS1, SYNGR1, PSAP, SSX2IP, GBE1, NOS2, RHOA, ZFP3, IDH1-AS1, DOLK, TP53RK,
BPNT2, PLOD1, CCNH, APOO, SLC12A8, SPIRE1, MTIF2, LYPLA1, GPR45, SMIM13, KCTD3, GUCD1, STN1, TRIM51, DNAAF2, STK40, AIFM1, DCAF5, DAAM2, MRPL18, TSLIG3A, MPLKIP, MED14OS, CMAS, SEPHS2,
DIPK1A, MORN2, TYRO3, SCN4B, CBR1, CD38, OXSR1, KDM5B, CIAO1, PPTC7, UCHL1, WDR7, SPRYD4, KIFAP3, SLC6A8, HSF1, CAPRIN1, BLTP3B, SIGLEC7, PICALM, TMEM147, STK25, C17orf75, MAIP1, SLC25A5-AS1,
EZR, MRPL27, MIMS1, PRKAR1A, TM9SF2, NEK7, AKIRIN2, MXD1, EIF4E2, TMEM11, ZDHHC7, NDUFS2, CDK16, SLC25A30, DLAT, RANBP9, FAM3A, PGK1, USP38, MLF2, ALDH1A2, ADSS2, TMEM41A, CISD1, SLC25A12,
GOLPH3, ZNF574, KPNA2, DARS2, ACAD9, KCNN3, RP11-10A14.4, S100A16, C3P1, MAPKAP1, RTL6, PIP4P2, ATXN7L3B, AC124312.1, NUDT9, KBTBD2, ATP6V1A, GJC1, RNF121, CFAP95-DT, ACTL8, IVNS1ABP, NDUFS1, NUBPL, SNX9,
NAMPT, YKT6, PBDC1, KCNIP3, SETD7, SAMM50, FCRLB, AIMP2, GANAB, TMEM167A, RNF14, LRP3, CDKN2C, ENPP4, CCM2, CPSF2, LINC01278, ASB7, NDUFAF5, MTFMT, GMNN, SIRAL1, HTATIP2, HAPSTR1, NARS1,
RFTN1, ENPP5, HOXB2, ATP6V1C1, BLOC1S2

Study: GSE9419
